FLI1 (DataSet_01_16)
Homo sapiens, KnockTF

Method: differential expression after knockdown or knockout of a transcription factor or cofactor; direction is not given

Most changed genes, in the source's order (500):
MGP, COL3A1, GPX3, ARHGAP29, AMIGO2, CDKN1C, LGR5, MFAP4, IFI6, CRABP1, TGFBI, ADM, MCM10, INA, IFI44L, LOX, MYLK, PTX3, CCK, LRRC17, RHOH, ASF1B, PPP1R1A, CLCA1, FRZB,
MARCKS, HJURP, SLC17A5, THBS1, ARID5B, HMMR, ADAMTS1, TFPI2, SDC2, CCN2, MYOM2, EHD3, SCG2, BIRC5, IMPA2, ASS1, RND3, RTN1, LUM, KIF2C, MYBL2, S100A10, PCDH8, FJX1, PKP2,
FBN1, POLA1, GLDC, STX1A, CAMK2N1, LBH, GINS1, ESPL1, PRIM1, ZNF804A, PWP2, GLB1L2, TROAP, IGFBP5, CDT1, CCN3, PFKP, POP1, ASPM, MCM7, SOBP, COL5A2, ENPP2, ADAMTS5, AURKB,
RNASEH2A, SEMA3A, LIMCH1, GCH1, SATB1, FOXM1, SNAI2, KIF18B, CBS, EPAS1, SGK1, CCN1, DLGAP5, SLC29A1, MCM4, GINS2, PENK, ATP2B1, TSPAN12, HSPA2, CENPM, NPY, PDSS1, FAM114A1, BST2,
CDC6, OIP5, DDAH1, ITGB3BP, POLD3, UGCG, PDGFC, SYN1, ORC1, ALG6, FZD1, CDC20, LIMA1, PMP22, CCNA2, FPGS, PFAS, TBC1D19, NUDT1, BUB1B, ECD, CDCA3, TENT5A, SLC43A1, VEGFC,
RRM2, H2BC21, SYT11, NUSAP1, PNP, OAS3, TK1, SPAG5, POLE2, ARL2, RAD54B, FBXO5, FOS, MKI67, PRKCB, SLC1A4, TRIP13, SYBU, SLC24A3, ABHD10, PEG10, TCTA, HEATR1, CADPS2, PRRC1,
CCND2, MEIS2, DTYMK, BLMH, FGD1, BLM, NCAPD2, UNC5B, SORD, SH2B3, MMP2, ANP32E, MYLIP, MPV17, MMP1, EPHA4, APOE, DNMT1, KIF18A, TEDC2, SLCO4A1, TRIB1, ZNF273, SLC25A15, PIMREG,
DKFZP586I1420, SLITRK3, FIRRM, TPD52L1, NSD2, TFPI, CHPF, TEAD4, CDKN3, GLRX, PSAT1, COL5A1, ELOVL4, H2BC12, MN1, DNAJB6, RFC4, PRSS23, PRAF2, GEM, BACE2, SPC25, BCL11B, NUAK1, HINFP,
MCM3, PSPH, BAHCC1, HOXB13, NTAQ1, HMGB3, NCAPG2, ERI2, TTLL12, GMPR2, BCHE, MRPL35, MICA, HMBS, DLX2, YPEL5, PLSCR4, CEP55, SMARCD3, PIR, CDKN1A, SLC5A6, USP13, WNT5A, MCM5,
KNTC1, MYO10, ERCC6L, CDC45, ADRB3, SLC6A15, NIBAN1, TACC3, NEU1, GNAI1, IRS2, PPIC, DBF4, P3H1, NASP, KIF14, TM7SF2, UBAC1, H2AC6, HAUS7, HOXC10, ASAP1, CRYAB, NUP62, ZNF232,
MEIS1, CTSC, ZNF423, DUSP12, H2BC6, BACE1, PUS1, SEL1L3, RANGRF, HMGA1, EXO1, SERPINE2, RRAGD, CREB3, FANCI, CD248, GYS1, PCSK1N, SAT1, SMAD7, MRPL39, CCDC86, CLEC2B, MRPS7, IGFBP6,
TRPM4, DCTPP1, COL16A1, UNG, IL1RAP, SNN, GEMIN6, TAGLN2, CHAF1A, QRSL1, SCARA3, FABP4, MACROH2A2, CD83, EPS8, SLC43A3, ASRGL1, ALG3, PRMT1, ZFHX4, NEK7, EPHA2, AURKA, RAD51AP1, MIS12,
PBK, GTF2B, PLP2, CDC50A, USP20, PYGB, PARM1, TMEM9B, TWNK, STEAP1, MRPL23, RFC3, RFC5, DKK2, EFEMP2, PGM1, DOK5, IL24, CDC25B, CST3, IL10RB, STEAP3, ITGB2, PALLD, SNX7,
PTTG1, RWDD2B, GYG2, ALDOC, ENC1, TRPS1, CDCA4, H2BC5, SCRIB, TMSB4X, RARRES2, MRPL12, ID1, PSMC3IP, CD151, ITGA4, PRC1, FAM111A, TNFAIP6, SEC61A2, ATP1B1, DSE, ATG4A, INSM1, CHPF2,
PSRC1, ADGRB2, PLD3, NACC2, SHMT2, TPX2, SERTAD2, SPARC, AIRIM, FOXO1, TRAM2, TWSG1, MTHFD1, PARN, TRHDE, C5orf15, ALG8, PLS1, GRN, RIT1, APPL2, TCOF1, E2F1, CYB561D2, SELENOP,
DTL, TGS1, EGLN1, TOM1, SNAPC1, MAGEH1, DPM3, EXOSC8, TOR1B, ATAD2, GFPT1, TCEA2, FAS, PLAGL2, SPARCL1, INPP5A, YWHAH, SLC39A4, THOC6, SLC7A5, H1-2, PXMP2, ETS2, LIAS, NKAPD1,
UMPS, NBL1, BMERB1, RPP25, SLC39A7, NGFR, PMF1, POLD1, QSOX1, TOP2A, RAB31, APLP1, TMEM47, ARRB2, NCAPG, ZNF331, CHAC1, IRF7, POMT1, RUVBL1, BMP1, CDK1, CENPF, NT5DC2, SPA17,
TIPIN, ACOT9, CKS1B, NR0B1, NEIL3, FCGRT, FCHSD2, ECT2, KIF23, SIAH2, B4GALT5, CLIP3, COQ2, GSK3B, CEBPD, SLC25A21, NT5E, TTK, G6PC3, MAN1B1, ALDH1A1, PHGDH, FUCA1, AP1S1, SECTM1,
DAPK1, BID, EZH2, RNF141, LAMB2, CDC7, CAV1, PCNA, BMP4, BCCIP, WASF3, PDGFRB, CCNB2, STAC, PKP1, IL11RA, RAMP1, PLOD1, AVPI1, CDCA8, CKAP2, LOC728392, HOXD10, KHDRBS3, CBR3,
ISOC1, SDC4, GOT2, CTSO, FN3KRP, NOC3L, DDX11, MDN1, FEN1, FAM8A1, RNFT2, KIF3A, CCNF, INHBA, NIT2, SCMH1, GMNN, URB2, PCYOX1, NDC80, INPP1, C12orf43, SLC6A8, MOXD1, MCM2
